Organism: Homo sapiens
Source: Harmonizome dataset Carcinogenome Chemical Perturbation Carcinogenicity Signatures
Set type: small molecule perturbation
Association: gene-small molecule perturbation associations by differential expression of gene following small molecule perturbation
Measurement: gene expression by L1000 assay

Increased expression (1000):
CDPF1, DUSP14, IL1B, PLA2G15, WFS1, MCOLN1, DDB2, MYLK, FOXO4, DYRK3, FHL2, CALCOCO1, IGFBP3, LRP10, FDXR, UBQLN2, P4HA2, SLCO3A1, SESN1, RNF25, COMP, CADM1, H2BC21, IRF9, H2BC12,
TIMP2, GPC1, EFNB1, SKIC2, DNAJB2, PRAF2, ZNF79, DRAP1, LRPAP1, PPP2R5B, NCF2, ITFG1, TNIP1, H1-2, ZNF415, TUFT1, AAMDC, CCL3L3, CHKB, ANO2, G6PC2, ABCB6, H2AC6, TRIB1, KDM6B,
SCPEP1, ULK1, RAP1GAP, ABHD4, CSRNP2, SUGCT, LIN37, STXBP2, ANKRA2, NR5A1, DKK3, LSR, TERF2IP, TMEM59, CCDC92, ATF3, SAMD14, PAF1, PDK2, CAB39L, TNFSF9, NACAD, CPLX3, COL4A5, POLD4,
RELB, ADAMTSL2, CDH22, TRIM45, DACH1, UBE2L6, ATP6V0D1, CDIP1, MARCHF2, MYL9, MOCS1, ATG4B, ROM1, PNKP, DRD1, HSD17B1, FAT1, CRELD1, PHKG2, YPEL5, SYN3, ABCC5, PICK1, NEO1, GDI1,
CNPY4, DDA1, INPP1, TRIM21, VPS16, TRIM49D2, KRT3, STAT1, PLD3, THBS3, MAF, CACNA1C, STX4, BSDC1, ADRB2, KLK1, LGMN, TRAPPC14, DNAI4, WNT11, GDPD5, PCDHA10, MUC13, CYP21A2, PGK2,
SLC12A6, PHLDA3, RBKS, BEX4, DGKB, CLTCL1, ZNF821, REC8, CIAO3, EGF, APOBR, DNAH17, ROBO3, RSF1, CYTH2, TBC1D17, PHF1, BDKRB2, VWA5A, ZC3H12A, PCYT1B, SLC49A3, FAM246A, SSTR3, TBX3,
THSD1, JCAD, APOL2, SAMD9, ING4, DNAJC28, OPTN, ADGRD2, PDE1B, SRP14, DDRGK1, PTPRU, ICAM5, H2AC19, PLCH2, TMEM127, GPR6, SNED1, ABCA7, CRYBB1, ADRA2B, DYRK1B, WRNIP1, VPS11, IL22RA1,
SERPINE1, WHRN, CYP11B2, GRN, SLC29A3, HSFX2, C2CD3, SLC8A2, PRAMEF12, PIK3IP1, AGPAT4, PHF21A, IFT70A, ARSA, YIPF3, SLC2A6, SIL1, MYO5A, ARID5B, IDUA, PRAMEF10, ABHD6, NOTCH1, TNFAIP1, COL4A6,
ATPAF2, SLC26A1, CLCN7, ISG15, MOGAT3, CEMIP2, MSI1, REEP2, ZBP1, CDKN2B, CARD9, PLXNB1, CPT2, IFT54, EFCAB6, TMUB2, GPRC5D, SLC12A4, REM1, PRH1-TAS2R14, KRT32, TSNAXIP1, PLA2G4C, INKA2, IRGQ,
SCRN3, ATOSB, SDC3, SUGP1, TEX14, HUNK, IQSEC2, COL9A2, MYO16, ERBB4, SLC22A17, BCO1, COL7A1, DOHH, NTN3, SIN3B, DNAH2, PTK2B, ALX3, MED9, YIPF1, CRX, RING1, SPIN2A, RALGDS,
ATP4B, PTP4A3, PPME1, SPSB3, PLAAT2, AGRP, SDK2, TMEM94, KCTD17, UNC13A, ZNF345, GSDMB, FAM90A1, SLC9A5, GRM6, NFKBIE, MPPED1, CFB, CXADR, RAB21, GAS6, CEL, RASGRP3, FARP2, HLA-F,
ABCC10, RNF103, GPATCH2L, HNRNPC, RRAGB, CCDC71, SLC2A4, E4F1, CATSPERH, OSBPL2, APOL1, ARAP1, CYP11B1, ZSWIM8, FGF12, TMEM45A, MAGEA8, B3GALT4, WHR1, DUSP8, PCDHGA9, MFGE8, SMPD1, CXXC4, DAZL,
AJAP1, PHTF1, NHERF4, VSX1, DMPK, TRAFD1, OPRD1, STARD5, ONECUT1, HLA-G, H2BC11, MTMR10, CLCN1, DHRS2, TJAP1, TASL, SPANXB1, PROP1, SYNPO, MOSPD1, PCDH12, SLC4A3, SCN4A, PI4K2A, ABCD1,
TIGD6, CHRNA10, TTC21B, NINL, OR10H1, LMAN1L, PRAMEF13, SYT5, RFNG, INPPL1, PPP1R14D, WDR44, CYP17A1, GALNS, DLX2, ATG4A, CACNG3, SH3BP5, DCUN1D2, CYSLTR2, TOP3B, LUC7L, ADGRB2, HTR2C, ZNF606,
KIF17, ZNF667, RNASE12, IZUMO4, KCNJ5, MSX2, CHAC1, DZANK1, PAOX, ACKR3, ZBTB17, GABARAPL1, CLDN14, BRINP1, IFI27, SLC38A7, COG4, ZKSCAN3, IL25, APBB3, SQSTM1, PTPN1, KLHL1, ERMAP, ARID3A,
CDK11A, SPSB1, DLX6, ELAVL3, PKDREJ, NAXD, YPEL1, CPLANE2, USP27X, CCR9, SYNDIG1, NEU2, PLK3, FGF18, CTSL, DOC2B, LIMS2, KIF26B, GTF2B, SOX3, MISP, IGF1R, MMAB, PODNL1, KRT75,
METTL22, JAG1, IL23A, CORT, HSD17B14, PAEP, KATNIP, CARD14, PDE6A, PSG2, KCNMA1, RNLS, CIRSR, GHRH, MACO1, LILRB5, DDO, OSGIN1, AVPR2, CLBA1, RUSC2, BAK1, AMN, ZNF358, SEMA6B,
TMEM53, TSGA10, AP5Z1, FBXW10B, CCDC40, ZNF133, ATP4A, ZER1, PRKACG, ABHD8, CROT, S1PR5, KIAA0930, IP6K2, ZNF257, TP53TG5, FUT1, NEUROG3, CXCL2, PCDHGA11, TULP2, KIAA1614, SYP, TUT1, H2AB2,
NR0B2, ZFTRAF1, TAC3, ZXDB, ESS2, SNX13, CBLIF, MAGEB3, TCF15, SEC14L4, LOC124906280, CHP2, H2BC5, CD300C, LTC4S, CCL27, GBX2, ADRA2C, MUC3B, NECAB2, ARL4C, LINC02210-CRHR1, UVRAG, TACR2, CCL20,
RABEP2, GADD45A, CPSF4, SLC8B1, KIAA0319, FRS3, TP53AIP1, BECN1, SPOCK3, ZNF14, EML1, SLC18A3, ZFR2, NOMO3, KCNJ14, CDK3, SIK3, PTGDR2, TIGAR, HPCAL4, MAN2C1, HTR6, PHAF1, CHIC2, PDE1C,
PINK1, KRT83, EGFL6, PIGT, S1PR2, BLCAP, OSTM1, CD180, EIF2B4, FST, MUC6, SLC1A6, PEX16, APLP1, NTAN1, MAPK8IP1, SLC1A7, AEN, ARMCX4, GHR, TULP1, ZNF235, SEMG1, SHC2, CAMKV,
ITGA1, GPR161, STON1, HTR1E, ABCA1, CEMP1, MXD4, ZNF75D, LOC124906741, HSF4, ZNF112, KCNJ4, SSUH2, H2AP, STON1-GTF2A1L, SERPINB8, PIEZO1, DLX5, YJU2B, AKAP4, CATSPERB, TTBK2, PDZD7, ICAM1, RBM41,
AMOTL2, GP9, ZNF688, HSPB3, CREB3L4, MAP6D1, TRPV5, IDS, MAU2, SLC7A10, USP47, P2RX3, BICDL1, FGF20, ZNF536, HDAC9, IFNW1, PLXNB3, SCN9A, PRDM9, HES2, ITGB7, KRT17, ADAM2, FKBP6,
HDAC5, TM7SF2, FBXL8, RRAGC, TMC5, NIPAL3, MMP24OS, C5AR2, ZDHHC11B, SEMA3E, FGFR4, ST8SIA3, DNMT3A, PSEN2, RIPK1, TAAR2, SRY, ACKR4, GPR162, PLEKHF1, CNKSR2, GABRA4, PPIL6, FAABTP, RPS6KA6,
NTNG2, NISCH, PSORS1C1, PFKFB4, VIPR1, TCP10L, TPST2, SLC9A1, SIK2, SCAND1, AOPEP, KCNB1, NAGK, ZNF514, USP29, OR2H1, TMEM74B, NAIP, KRTAP1-1, LZTS3, TLL2, HOXD3, FABP2, RASL11B, PDIA2,
TCP11, PGPEP1, CD101, CDKL3, CELA2B, JUP, RNF186, PCDHA2, DAPK3, ARSD, LRIG2, PPP1R13B, ARID5A, ZNF225, ST8SIA5, ADAMTS12, POM121L2, FGF3, ANKRD44, DHRS1, IRF6, CTRB2, STAMBP, MYCL, CNTN2,
PLXNB2, TREM2, UBTD1, SSTR5, MYL6, IER5, C6orf89, FAM110B, SLC2A11, HECTD3, TCIRG1, LRRC32, TRIM62, APOL5, PSG3, KANK3, SEPTIN5, CERS4, SLC2A8, ZNF154, TRIM31, CYP4F11, OR12D3, TMEM143, GTPBP10,
SYCP1, POU2F3, SUPT7L, NRIP2, TMEM8B, EPHA3, SIRT4, PILRA, PCDHA3, PLEKHO2, BEST2, PCGF3, LOC114841035, KRT12, SLC36A1, OR2B6, ACR, ESR2, ZNG1A, LPAR3, TXNRD2, MYH14, SCNN1D, PSMB9, MAPK8IP2,
RANBP3, BMP2, VAMP1, MICALL2, SYNC, ZXDA, ZNF682, SPATA7, TBX1, PMFBP1, ATG13, POLH, PIGU, MZF1, MMP27, RBM15B, JPH3, HCN4, TPPP, ARMCX5-GPRASP2, ANKH, CCPG1, ACVR2B, LZTR1, HECTD4,
INA, EMSY, CSAD, SEC14L5, NALF1, PAFAH2, PSKH1, MSR1, GCM1, CYTH1, PPM1E, SLC2A1, GPR32, MAPK7, TSPY2, DEFB126, HSD3B2, CHRNG, AP1G2, PLSCR2, IP6K1, DRD2, FBXO42, TAS2R3, HOMER3,
VN1R1, STK38L, PCYT1A, GPX5, AP3S2, INO80B, IFT74, ZNF155, ALAS1, FABP3, DNALI1, DNAJC4, NR6A1, SNCA, CASP9, CYP26A1, FETUB, PBX3, ZBTB48, TAAR5, CACFD1, GRIK4, CRELD2, TRPC6, PRMT8,
ANGPTL2, ATG2A, PLXNA1, AIPL1, RHBDL1, THY1, CEBPE, ACTL7B, ERO1B, PRSS50, MVP, STARD3, GNAI1, GCHFR, CHST5, ADAMTS13, LINC02854, TNF, SLC22A13, FEZF2, TMSB4Y, DENND2A, TRPM1, ARID3B, ZNF500,
TRNAU1AP, SCGB2A2, NXPH3, AIRIM, VPS39, BAMBI, ZFYVE26, ATP6V0A1, RGPD1, LHB, MAP1LC3C, NXPH4, PIGQ, ARPIN-AP3S2, TP53I3, DPYSL4, ZNF350, TRO, MAG, RAI2, H2AC7, MAP4K2, KDM8, BEST1, PRKRIP1,
LOC127933115, HTR3B, MSANTD3-TMEFF1, GNAT1, CAPN11, DKKL1, RIPPLY3, EPHB1, CTSF, SCN2B, RBCK1, KDM6A, RNF122, KLHL24, PTPRB, PIWIL2, KCNH1, SARM1, TRIM46, ZNF212, FOLH1, KHDRBS2, OTUB2, TSKS, TUBG2,
HCN2, NGB, EDN2, GIPR, GTPBP2, CLCN4, ULBP2, HNF4G, TRIM29, OTUB1, GBX1, GABARAPL2, MILR1, NOSIP, LIN7B, SLC26A6, ST6GALNAC2, NTF3, GSTA3, SAGE1, MMP24, MOG, KCNH2, DGKQ, INSRR,
WNT4, GJC2, SOX2, TMEM259, ISG20, SPEG, SEPTIN4, KIR2DL4, MYO3A, PSG11, TMEM140, FBXO38, FGR, KRTAP5-3, TESMIN, CCR3, SERTAD3, ELMO2, RTP4, ARHGEF18, MXRA5, BCL9, PDGFA, CNNM2, GPR15,
WLS, INPP5K, BEGAIN, N4BP3, KLHL18, BORCS8, MAPRE3, TAS2R9, ARMCX1, ADAMTS20, OR7A10, AICDA, PBLD, CALCR, EMC10, GCNT4, A4GALT, ZNF446, ACTL6B, HHLA1, MYF5, TECPR2, ARHGEF4, CPLX2, PNMA3,
AOAH, PDLIM7, CDK5R2, SPI1, KCNAB1, FGF21, ARMC9, CD160, EDA2R, NHLH1, GPATCH3, MYH4, VWA7, MYH15, KISS1, RBM22, TDRD12, UBXN6, MC5R, MAP9, GFOD1, PAX3, PLEKHM2, CRYBA4, CD22,
CRLF2, ZC4H2, NDRG1, NIT1, JHY, OR11A1, BMPR2, HMGXB3, ALOXE3, KIR2DS2, EHD1, KCNN3, ASB1, TSHZ2, GRK4, TKTL1, ELAC1, UROD, MTCH1, CCNJL, KCND1, TAS2R1, SULF1, TLE6, SPATA2L,
THPO, UNC5C, FICD, RGS20, VRTN, TAS2R16, RPA4, GRIN2A, LOC124904942, SHCBP1L, PMAIP1, POC1B-GALNT4, GRM3, TBX6, TRIM15, PEX5L, ASMT, CNGB1, BTN2A2, FBXL18, CEP164, CELSR1, RAPGEF4, B3GALT1, HTR7

Decreased expression (1000):
CRTAP, DDIT4, DCK, PSMG1, CDC20, KIF14, PLK1, TIMM9, UBE2C, LBR, CCNB2, TMEM109, CCNA2, POLE2, AURKA, CDK4, DLGAP5, C1QBP, MCM3, PARP1, STMN1, TM9SF3, ASPM, PCBD1, CDK1,
PSRC1, MAD2L1, TSEN2, KIF20A, CENPA, TOP2A, BIRC5, CDCA3, PAFAH1B3, TTK, LMNB1, BZW2, CDKN3, ENOPH1, PBK, MRPL12, DEPDC1, HJURP, KIF4A, MYC, KIF11, CDCA4, FABP5, CEP55, MRPL3,
EZH2, SUV39H1, NCAPH, TPX2, DBF4, MSMO1, SLC35F2, SDHB, TACC3, ECD, NCK2, AXIN1, FBXO5, GINS2, MNAT1, EBNA1BP2, NCAPG2, HSPD1, IARS2, ABCE1, HNRNPA2B1, HMMR, MKI67, AKT1, MTHFD2,
KIF15, SPC25, HDAC2, RACGAP1, LDHD, MRPS16, XPO1, CHEK2, TRIP13, NHP2, PIMREG, CENPU, HMGB2, KIF18B, ACOD1, IPO7, MTHFD1, RFC2, NUP43, IMPDH2, NOLC1, PDSS1, TIPIN, SNRPE, ELAVL1,
EPRS1, THAP11, CCNF, CDK7, PUF60, SRMS, NUP85, AURKB, GCSH, DNM1L, PGM1, NUP205, SLIRP, POLA1, DTYMK, PAXIP1, TAC4, PRMT3, PFAS, TROAP, NEIL3, WDR43, MELK, NUP54, CNDP2,
IARS1, KIF23, WDR12, UCHL5, TMPO, NEK2, EXOSC8, PUS1, NPM3, TMEM243, VRK1, GET1, RUVBL1, RPA3, SNRPD2, CDC45, CCT6A, CPNE3, RUVBL2, SSBP1, CCT4, SPAG5, NT5DC2, TRIM28, TKT,
PRC1, MCM10, UBE3C, MCM6, GTF2A2, LSM3, TOP2B, ANXA2, FOXM1, EXO1, ANAPC1, INSIG1, HAUS4, HNRNPF, MRPL58, NME4, COQ3, LSM2, NAT10, RIOX2, MCM5, ASF1B, ERCC6L, SH3D19, HNRNPDL,
ALDH18A1, HSPE1, TRAP1, NPR2, DNAJC9, NUSAP1, CCNC, MPZL1, CUTC, SLC5A6, PYCR1, SEH1L, RTRAF, VDAC1, PYGL, UCK2, H2AZ1, CENPN, UQCR10, SNRPA, SKA1, CDCA8, LYPLA1, COASY, OIP5,
ITGAE, RBM28, TDP1, JPT1, GRSF1, PRKDC, U2SURP, ANP32E, FBL, IMPDH1, MRPL19, CCT3, PFKP, APPL1, APOO, SNRPF, UBE2S, NUP133, CSE1L, PAICS, PARP2, BLMH, XPOT, DEK, AIMP1,
USP1, SET, PMS1, SEPHS1, CKS1B, NPM1, G3BP1, SHCBP1, ANP32B, ZWINT, MRPS2, CDC6, POLR2I, HDDC2, PHGDH, NUP37, LPGAT1, CKAP5, DDX46, ANXA7, DNAJC5, TUBB6, HMGCS1, PTGES3, PRMT1,
PARPBP, KIF2C, TUBG1, RPIA, DAZAP1, GPD1L, CDK6, FAM216A, SRSF3, HACD3, PUS7, HNRNPD, HMGN1, PPRC1, JADE1, HMGB1, BRIX1, SYNE2, ASCC3, SNUPN, GTF2E2, MRPS7, CENPX, SYNCRIP, LSM6,
PA2G4, RBM14-RBM4, ARPC1A, SMC4, CLTC, WAPL, RBMX, MKRN2, DTL, DDX10, BORA, DCPS, CBR3, PDCD2, KIF18A, ERH, PDS5A, CHAF1B, POLA2, EIF4E, MCUR1, RFC3, PUM2, ZDHHC6, DONSON,
NDC80, BCL7B, B4GAT1, BARD1, CYREN, SNX5, SPDL1, MYBL2, CNOT7, POLR3K, TP53RK, PSMD14, PEBP1, NDC1, MPHOSPH9, GDI2, MRPL15, MRPL42, TRMT5, PPARG, CENPF, FIRRM, BATF3, KIFC1, NOP16,
AMDHD2, IPO4, ELOVL6, BDH1, GTSE1, MIS18A, DHX29, AFG3L2, ADSL, SUPT16H, PPP1R14B, TMX1, SMYD2, HNRNPA3, IBTK, MCTS1, MRPS35, ECT2, YWHAH, CHL1, ZWILCH, RCC1, USP13, EIF3E, ANAPC10,
COQ2, CCDC59, TBP, MAK16, TTC27, DCTD, KDELR2, THEM6, CISD1, TRMT11, SETD5, NNT, CKS2, MRPL17, DSG2, MTIF2, MCM4, BLM, RPL36AL, TFB1M, MRPL16, AK4, SRSF9, DLAT, GPHN,
KPNA3, PPA2, ARHGAP19, ZNF146, PSIP1, OLA1, CNIH1, RAN, IMPA2, IDE, PAGR1, HPRT1, OXSM, IPO5, PSMA3, ANKRD17, EIF4EBP1, PSMD8, THOC7, PCMT1, FANCI, LSM4, HEATR1, OXA1L, XRCC5,
DENR, UTP20, SNRPG, CD320, ATAD2, PSMG2, JADE2, RABEPK, GTF2H5, CACYBP, PXMP2, CCT7, CBFB, EXOSC9, NDUFAF4, NELFB, SLC25A32, GFUS, CLN6, PLK4, LSM5, SUMF2, CBX3, ZMYM1, MBNL1,
SRSF2, CDC123, RPP30, ARL6IP1, PTBP1, DNMT1, PTMA, NCAPD3, SELENOT, XPNPEP1, LDHA, PMP2, TUBB, IMP4, KIAA0586, NIT2, ICAM3, NUP93, NSMAF, HEATR3, HNRNPAB, POP5, GNL3, ZFAND1, YEATS4,
TGFBR2, OXCT1, RXYLT1, PRMT5, MDN1, TK1, SELL, PPIH, SYPL1, CAB39, EIF4H, SSRP1, WDR82, SLC25A40, RRM1, PRPF19, TFB2M, CAND1, NMD3, DNAJC2, NAE1, DDX1, GEMIN2, KPNA2, SEC13,
NME1, TAF15, PGAM4, CCNB1, CLOCK, NARS1, MAPK13, SLC2A4RG, TUBB4B, RFC4, SEC61G, ITGB3BP, PHC2, MAPKAPK3, RSU1, CCT5, TOMM20, IFITM3, NPC2, ATG3, DCLRE1C, GINS1, MRPL24, DDX54, SLC27A5,
ATP5F1A, TARBP1, PTDSS1, SMARCC1, MED28, NAA15, SF3A3, RAD23B, CDT1, HNRNPUL1, ECHS1, GMDS, TIMM23, TRA2B, DUT, HLTF, SEPTIN9, TSPAN14, NUCKS1, FXYD5, MCM9, SUCLG2, NSA2, CYCS, SAE1,
TCP1, ATP6V1D, ODAM, ACTR6, DDX50, SASH3, RHOBTB3, UXT, MCM7, NOL11, HOXC6, UBE2E1, DYNC1H1, KIF20B, SACS, HNRNPM, SLC25A46, ENO1, POT1, FXN, CSTF3, ZC3H4, ARL5A, DARS1, COPS7A,
MRPS27, GYG1, UPF2, APEX1, LRRC20, CCT8, LRPPRC, AARS1, PNN, RMND1, NCAPG, CENPM, MCMBP, CCNI, HNRNPK, RBM3, DSCC1, PPIP5K2, RMDN1, TUBA1B, IFITM2, HADH, HAT1, OGFRL1, COX10,
HSPA8, SERBP1, ATP5PO, PRDX1, UBB, DHTKD1, FKBP5, CEP43, HNRNPR, CTDNEP1, TMEM267, CENPE, CMC2, PEX3, GSTO1, GAR1, PPP1CA, TBL1XR1, TMEM168, NDUFB6, AHSA1, UAP1, COPZ1, CETN3, PUS7L,
HDAC1, MOCS2, ATIC, SIGMAR1, SORBS3, TARS1, TUBA1C, GMPS, TCERG1, SRP72, SUB1, PDZD8, FAF1, IFRD2, SEMA4D, MTREX, BUD23, TFDP1, PTTG1, NOC3L, USO1, SLC39A4, ADI1, RNPS1, EVL,
KPNB1, MRPS33, TP53, RBBP4, ATP5F1C, PRELID3B, TAB2, MSL2, DNMT3B, METTL4, CD34, BRCA1, CEP170, ADH5, P2RX5, SRP9, ZZZ3, DARS2, POLR2F, CUL1, GTF3A, RAI1, VTI1B, STIL, CRLF3,
MAP3K4, CPSF6, EXOSC5, RPP40, SLC37A4, MACROD1, HSD17B11, XRCC6, TUBGCP4, SSR3, GPSM2, FASTKD3, PPA1, CARM1, PDCD5, PTER, CASP8AP2, PIGH, SF3B3, UBP1, PDCD6IP, TOMM22, ALG5, CBX1, ACSL3,
ALG6, SLC25A5, RBBP8, CBR1, BCLAF1, CARMIL1, CAPRIN1, PAK1IP1, MTCH2, EIF4ENIF1, TRIP6, HNRNPL, LSM8, TMEM14A, EIF3B, POLR3G, VTA1, SORD, PCLAF, ZBTB24, SNRNP25, NUP107, MRPL23, GNAQ, SPG21,
KDM1A, RPL35, SIVA1, RITA1, PCDHB11, CAPZA2, ZNF83, YTHDF2, DUS1L, HSPA14, DDX39A, CAPN7, STOML2, ZNF207, RTCB, SBNO1, IRAK1, AP1AR, SEPTIN7, BMPR1A, ATG5, SPRY2, DHFR, ANKRD28, SNU13,
LOC112694756, MDFIC, CTPS1, ATP5MC1, MCUB, CHPT1, LTF, NOL8, RRM2, H2AX, IQGAP2, RIDA, NTAQ1, RPL18, INTS13, ESD, SCRG1, LARS1, MTDH, RPS6KA1, CCL19, ITK, RPS7, PDIA5, BOP1,
ETV1, CALU, RPS27A, RPS27, RPS26, ANAPC5, SEC23IP, AQP4, MATR3, YKT6, TXNL4A, BUB3, DCPH1, NME2, FKBP3, NLE1, SLC25A2, RPL34, SNX3, SAP30, PSMB6, NMI, TAF1D, CSRP2, UBE2V2,
ITM2A, TWF1, STAC, NUP88, USP39, SRPRB, SGPL1, TSPAN3, STAG2, ACY1, NUP62, RMI1, REPIN1, AATF, TASOR, CERS1, FBXL4, HNRNPU, PALS2, PSMD12, POP7, CAPNS1, FER, CCT2, DKC1,
DNAAF2, IDI1, METTL1, LAG3, RPL7, TIMM8A, GRID1, VASH2, TMEM147, CD2, DDX18, TIMM13, HLA-DRB4, NR2F2, LANCL2, SNRPD3, PRKAR2A, MAT2A, AHCTF1, GGCT, GMPPB, MDH2, VBP1, SRSF6, BCCIP,
PHB2, PRPF8, POGK, CDC25C, ERBIN, ABHD10, CRTC3, MMS19, DLGAP3, TCOF1, CDC25B, MGP, PSMD1, PROSER1, ARHGAP11A, MAP3K5, PLS1, REV3L, GMFB, RAB5A, AGPAT5, HSP90AA1, RAB25, SNRPA1, RHOA,
PDCD11, PHKB, SIRPG, SELENOF, CDK2AP1, ERLIN1, SSB, PSPH, ANXA3, TMED10, GTF3C4, PALS1, SAV1, RRP1B, TUBGCP3, TEFM, MLC1, LARP1, ASXL2, MRPS30, CCNB1IP1, TALDO1, RPL17-C18orf32, TBC1D10C, RPL28,
ZMYND11, NUP155, CKAP2, RWDD1, AKAP11, FANCC, AIMP2, LUC7L2, ACYP1, SRSF1, SMARCD2, NDUFAF3, SMAGP, ISOC2, DNTTIP2, RPL18A, LARP4B, RPL11, CTNNAL1, UBXN8, RIOK2, ALG3, METTL18, SF3A1, WDR3,
EIF2S1, TWNK, CD58, SNX10, RIOX1, GEMIN4, CLTA, SMARCA4, EIF4B, PPM1G, UGP2, RPS15A, MSH6, PMPCA, S100B, KARS1, NUDT15, DAG1, VDAC3, ALDH3A1, TMEM176A, SLK, RPL36A, CSPG5, ELOVL2,
SIX1, KATNA1, UBA2, ANAPC15, MEMO1, TRIM44, MRPS17, NEFM, CS, GTF3C3, MBIP, MDC1, SCD, LAMB1, ASF1A, NDUFB2, VRK2, TBC1D5, DYNLL1, USP14, LIPT1, SSR1, TOMM6, SLC7A1, BZW1,
NFKB1, MED21, SIAH2, DCLRE1A, FDFT1, BLTP2, NCOA4, PRPS2, COMMD8, NOAZFP, VWA8, ARHGAP10, GCFC2, CADPS2, ZBTB35, VANGL1, NFIL3, ZNF106, SEC23A, NUP160, RFC5, POLDIP2, MGA, RBFA, TMEM185B,
CMPK1, MRPS18B, GNB1, DNAJC24, MTERF3, ENG, LYPLA1-TCEA1, AK6, PTPN2, PAPOLA, MTG1, RSL24D1, RPL14, COMMD10, GRB14, MUC7, YME1L1, TBC1D4, NGLY1, SRBD1, SDAD1, ATP5MC3, RHOT1, GPN3, BRD7

Set: CRCGN016_MCF10A.WT.HP_24H:C20
mitoxantrone 3.33 um perturbation at 24 h in MCF10A.WT.HP (Carcinogenome)
